Organism: Homo sapiens
Source: Enrichr library LINCS L1000 Chem Pert
Set type: genes differentially expressed after treatment with a drug or compound
Resource: https://clue.io/

Up-regulated or higher (82):
ADH5, ADIPOR1, AKAP8L, AKAP9, AP2S1, APOE, ARHGEF6, ATP5F1D, ATP5MJ, AURKA, BAP1, BATF, BSPRY, C11orf71, C5, CASP1, CAT, CBLL1, CCDC59, CCL25, CILP, CLEC16A, CNOT8, DICER1, DSG2,
EDA, EDEM3, ESR1, FKBP1A, FNBP1, FOSL2, GRM1, GULP1, H3-3B, HADHA, HLF, HLTF, HNF4G, HNRNPDL, HSP90B1, HSPH1, IFI44L, IFT81, IGHM, IMPG1, INTS9, JAK3, KRT19P2, LAP3, LDB3,
LRPAP1, MELK, MPC2, MPIG6B, MSX1, NQO2, NREP, NUSAP1, PHGDH, PKLR, PKP3, PLSCR2, POU5F1P4, PRCP, PTK2B, PTMA, RABL6, REEP4, RFPL2, RITA1, SEC22B, SLC27A3, SLC29A1, SMC1A, SPACA9,
STIMATE, TAF1D, UBE2C, UBQLN2, VWA7, WNT7A, WSB2

Down-regulated or lower (86):
FERMT2, FIS1, ZSCAN18, EPHA4, ATP2B3, DEGS1, FYN, EVA1B, GRM8, NUP133, CLSTN1, AKT3, CYB561D2, CCL18, ELAVL1, GRB10, GRB14, UBE3C, TNFRSF21, C2CD2, ARFIP1, DCTN1, ATP2B1, B3GAT3, CAPN6,
PTK2, HCN2, EHMT1, AFF1, ATF6, ZSCAN5A, BHLHE40, PRKACA, ZMYM2, PIK3R3, ATP7A, CDC14A, CADM3, FBN1, LINC01565, KEAP1, ALDH7A1, ACTB, DUSP3, ACSBG1, BCAR3, NOX1, ZSCAN2, BIN3-IT1, CRYAB,
CLUL1, EIF2B3, CHIC2, MYL9, TMEM144, DAXX, AMACR, GFRA3, GABPB1-IT1, COPB2, ANK2, CD209, HDGFL3, DKK3, PSME2, ZNF862, RAB27A, DCK, DNAJC6, CES3, CHL1, FPR1, CCL5, ATP6V1D, LSR,
CEP97, DAG1, FLT1, MPC1, CARMIL1, TIMM17B, CASKIN2, DTX2, CHN2, CHD9, CNOT4

Gene set: CPC002 PC3 24H-nsc 632839 hydrochloride-10.0
